Organism: Homo sapiens
Source: Enrichr library L1000 Kinase and GPCR Perturbations
Set type: genes differentially expressed after knockdown, knockout, mutation or overexpression of the named gene
Resource: https://clue.io/

Up-regulated or higher (300):
CPT1A IL9 CANT1 RFX1 DKFZP547G183 TSPAN15 AGPAT4 AKAP4 SMIM2 SLC18A3 LOC220077 MEOX1 FBXO24 RPL23 PSPN RPGRIP1 ASAH1 SUPT20H PSMB4 HOXA11 SAA3P SSX7 RREB1 ZFAND6 ZNF696
ZBTB14 SNX2 ZNF500 MTERF4 ZNF780B MGC2889 RPS6KB2 DNM2 POLR3G PPP2R5A IQCH RXYLT1 MACF1 PAICS BMP6 TONSL PGAP2 KRT17 SCARB1 TDRKH VEZT HGH1 HOXA6 CABP2 THAP3
SLC38A1 CCL25 ADRA1B KCNE1 NPY2R HOXD9 ZNF157 RPS6 WRNIP1 TEX12 EXOSC1 PCDHA3 AP1S1 BTNL3 WDR25 HTR1A IGSF9B LOC100131532 RASA3 LOC440792 CCNA1 MAML3 LCN1 TPPP ATXN7L1
ZNF839 LOC100093698 FCGR1A SLC5A12 FAM86C1P MPC2 PAQR6 TAF7L EPM2A RNF17 ASH1L XPNPEP3 FGF8 LCOR DTX2P1-UPK3BP1-PMS2P11 SAP30L HCG9 MIA RNF31 HLA-DRB4 SLC25A17 KNG1 MICALL2 SLC38A12 OCEL1
NOVA2 PGK2 CIRSR STK25 BBS9 CTAGE11P LRP2BP ZNF35 TRPM1 TBR1 FAM186A ELAC1 ADCY10 RPL7 STN1 PGM5 HK2 PCDHA5 HR44 LOC100506168 OPN1SW TEX11 MMP1 CTAG2 P2RX3
BPNT1 MAGEB1 PPY2P SCGB1D1 RASAL2 CMA1 RAB4B NAGLU CEP162 CDH20 TIAM2 CLDN14 H2BC12 CRACDL FSCN2 POM121L2 XYLB GUCY2F MMD MCOLN1 CARD10 PI4K2A HOXA5 SIGLEC9 ANKRD7
IFT38 RASGRP2 TRAPPC6A TTLL7 CEP43 NPEPL1 ST8SIA2 TRAF2 CRYZ RAD21L1 GPR135 MRPL40 OR2F1 PCDHGA11 ARHGEF38 NIPSNAP3B MARF1 GFOD1 PIP5K1B KRT19P2 FOXD3 PTEN ERCC2 CSH2 SLC24A2
GDF9 HEXA-AS1 HES2 CA5BP1 SLC50A1 AIPL1 TOMM22 CTAGE1 DDX49 SCIN NUDT13 MAU2 ZIM2 GGCX KHDC4 EIF3M CHRM3 TLE6 SLC6A7 GOLGA6A RGS1 DUX4L8 PRKCG GABRA5 H1-1
PLEKHA8P1 USP29 APOO CYP20A1 NBN TTBK2 ZNF205-AS1 CSF2RA NPR2 VPREB1 DGUOK NCOR1 ZNF343 ZMAT5 FOXD2 UBXN1 HS3ST3B1 SAFB IMPG1 TRPC5 TECTA C22orf31 VGLL3 GARNL3 GALR2
SSTR5 RAI1 EEIG1 USP53 LOC51145 COQ8B FPGT H2AC18 MRPL44 RBP4 MAGEB3 TAAR2 GRIN2B AKAP13 RPS2P45 CEP164 BCORL1 PNMT ADAM18 LOC100130354 KCNJ10 GPR68 HDLBP MAMLD1 PLA2R1
POU4F3 IFT74 ALG13 BAG2 ADGRV1 NCAM2 TRAV8-3 UTP14A SMIM14 GLRB PLEKHG3 PIP4K2C GNRH1 ADRA1D CHD1L CNTN1 IRGC TJP3 H4C7 TLE1 NRXN1 NOP14-AS1 PRDM5 ADAP2 PDE9A
H2BC13 CCDC90B IL11RA SLC25A30 ZNF451 PSME1 CYTIP SRBD1 NOTCH1 NOTCH3 ABO RTCA TNFRSF14 RBM28 KCNQ4 CEP152 USH2A MRNIP CGREF1 CTPS2 NAA11 LRIT1 MED16 B9D2 CACNA1G

Down-regulated or lower (300):
AMT, SIGLEC5, IFNA4, RPS21, UBE2D1, NECTIN3, CXADR, TLK2, ZNF41, RAC1, ORC5, ADRA2C, AMELY, KIR3DS1, MCF2, SLC17A4, P2RY4, TFF1, CPNE6, ARC, G6PC2, C8B, PGAM1, CUL3, URB2,
CYP2U1, SRD5A1, HSD17B11, NEUROD4, TUBA8, PLA2G1B, GDF3, UBC, LOC100131510, CADM4, SMYD5, SOS2, MCM3AP, REG1CP, MTMR8, ITGB5, ADRA1A, SNRNP40, ZNF614, BTN2A3P, ERC2-IT1, MEG3, LOC441601, LRRC41, SLC25A38,
OTUB2, SARDH, TRAK2, CISD1, ZNF154, CRYBB2P1, DCTN5, AMPD3, CDH8, ELANE, ISCA1, CEP85, SLC16A7, CLIP1, NXPH3, RPIA, NSUN7, TTTY14, ZCCHC8, CPS1-IT1, RPL9, ANKRD34C, CYP2B6, ALDOAP2, CCDC85B,
EPPIN, TBC1D8, AGFG1, SYN3, SLC6A2, DDR1-DT, MLEC, MAP4K5, IFNA7, SEMA3C, CELA3A, RNF41, IL3, TPI1, SRSF1, CYP2B7P, PCBP2, SIRPG, MYRF, PNLIPRP1, RTF2, SLC22A11, EIF4G1, KRT8P12, ESD,
CENPB, CEMIP2, KLC2, CFAP74, MOSPD2, OR1D2, FGF2, ADIPOQ, GP6, RPS29, ZMYM4, USP39, SNU13, PNN, HOXB9, PRSS1, MYBPC2, TMEM109, RPL13A, ASH2L, PTGS2, GAD2, PTPA, RFX3, SGCB,
LINC00260, CTNNAL1, SLC25A40, UTP3, STK38, MYLK3, CTSG, CELA3B, PRSS23, CER1, P4HB, SMR3A, LRRC75B, SORBS3, PSMC2, CHMP4A, PDIA6, LRP5L, ASIC4, SUPT6H, NKAIN1, GNL3LP1, UNC50, FNDC4, P4HA2,
MYO3A, RPS4X, WNT10B, MTHFR, SHPK, MS4A5, CRY2, SUSD5, ARMCX2, HYDIN, KDM6A, NUP85, PPIL2, CD84, NALF1, KRT35, EFS, SNED1, IARS2, MAP3K3, ARHGEF2, PNLIP, NCKIPSD, JAM2, RPS10,
SLC22A2, LIMA1, AFF1, IKZF4, KMT2D, TOGARAM1, FOXF1, NIN, AFF2, C8A, LCMT2, ATG9A, IFNA10, DMTN, ASCL3, YWHAH, EMC1, MKS1, ZNF747, TRPC3, RAD54B, SHMT2, SPN, XRCC5, SZRD1,
STEAP4, C1R, FBXO40, SEPTIN8, C6orf15, RPL7A, CCDC28B, AOX1, FOSL2, C4BPA, MPP3, PLLP, GABPA, SIT1, SETD4, DIAPH1, DIAPH2-AS1, BMP15, CAPN10, IGHG1, OTULINL, RHOBTB2, GPR153, B3GNT3, RNASEL,
IGLL1, SNRNP27, MORC3, HERC3, CRTC1, MYL3, NOC2L, IFT46, MRPL58, CAMK1G, FHL3, TCP10L3, KPNA3, OXA1L, ICAM1, UTY, TTLL3, CYP26A1, CENPF, APEX1, HRC, ELF4, GGTLC2, CLSTN2, NIT2,
TIPRL, HTR3B, CTRB2, LRRC40, ME2, BPY2, PGRMC1, SMARCC2, SRGAP3, ZNF197, KLF11, CCZ1, ZSWIM1, PHAF1, CDX4, LRRFIP2, DACH1, LMAN1L, DRG1, ASIC1, SIRPB1, KCNJ9, GNG3, GP1BB, PPP2R5E,
THRB, TSG101, PHOX2B, CNN2, KCNQ1DN, BPI, TMEM50A, CARS1, LINC00574, CTRC, RDH16, MTHFSD, NEIL1, WASL, PSMC4, KIAA0509, MED24, RND3, ATG10, TWF2, RPS16, TFEB, FOXE3, ADGRA2, WDFY3

Set: VN1R4 knockdown 96h MCF7
